Gene set: MGS1141 Murine E9 heart IP3R1 IP3R3 KO v WT GSE28186
Species: Mus musculus
Database: Enrichr library SysMyo Muscle Gene Sets
Study: GSE28186
Set type: genes differentially expressed in disease samples or models against controls
Resource: http://sys-myo.rhcloud.com/

Up-regulated or higher (111):
1110002E22Rik, Abce1, Acsl5, Adgrg6, Ahsa1, Ak1, Ak7, Akr1b8, Apip, Aqp4, Arrdc4, Atp6v0a2, Aven, Azin1, Bysl, Cavin2, Ccne1, Cd53, Cdc7, Chchd4, Cluh, Cmc2, Coq10b, Creld2, Ctps1,
Ctse, Cyb5b, Cyc1, Ddx39a, Dnah8, Dnaja1, Dnajb11, Dnajc15, Dnajc3, Erg28, Fam98a, Fbxo22, Gask1b, Gfm1, Glo1, Glrx5, Gm11627, Gpr68, Haus7, Hjv, Hspa8, Hspb2, Hspb3, Hsph1, Jpt2,
Klf1, Lactb, Lancl2, Lmo2, Lmod2, Lyz2, Mfn2, Mgst2, Mrpl16, Mrpl18, Mrpl20, Mtfp1, Mthfd1, Mylk3, Mylpf, Myoz2, Ndrg4, Ndufaf4, Ndufaf5, Neurl1b, Nol10, Nsdhl, Nup93, Ostm1, Pdss1,
Pln, Ppa1, Psmc2, Psmc5, Pygb, Rab5if, Rasa3, Rbm27, Rexo2, Rnf121, Rpa1, Rrn3, Rtca, Sec11c, Sec23b, Serp1, Sir2l1, Slc25a20, Slc25a37, Slc38a5, Smarce1, Smpx, Spsb4, Srsf10, Ssx2ip,
Taf9b, Them7, Timm10, Tmem14c, Tnni3k, Trim5, Trmt61a, Vcam1, Vnn1, Wscd2, Zc3h8
